Organism: Homo sapiens
Source: Harmonizome dataset Tahoe Therapeutics Tahoe 100M Perturbation Atlas
Set type: drug perturbation
Association: gene-drug perturbation associations by differential expression of gene following drug perturbation
Measurement: gene expression by RNA-seq

Increased expression (100):
- SERPINE1 (serpin family E member 1)
- FTH1 (ferritin heavy chain 1)
- LAMB3 (laminin subunit beta 3)
- ITGA2 (integrin subunit alpha 2)
- SMURF1 (SMAD specific E3 ubiquitin protein ligase 1)
- NFE2L2 (NFE2 like bZIP transcription factor 2)
- DST (dystonin)
- DICER1 (dicer 1, ribonuclease III)
- KCNMA1 (potassium calcium-activated channel subfamily M alpha 1)
- TXNRD1 (thioredoxin reductase 1)
- JMJD1C (jumonji domain containing 1C)
- PDE4D (phosphodiesterase 4D)
- MMAB (metabolism of cobalamin associated B)
- DIAPH1 (diaphanous related formin 1)
- FLNB (filamin B)
- SFTPA2 (surfactant protein A2)
- MARK3 (microtubule affinity regulating kinase 3)
- IGF1R (insulin like growth factor 1 receptor)
- GLS2 (glutaminase 2)
- USP15 (ubiquitin specific peptidase 15)
- NAMPT (nicotinamide phosphoribosyltransferase)
- LAMA4 (laminin subunit alpha 4)
- TAX1BP1 (Tax1 binding protein 1)
- GBE1 (1,4-alpha-glucan branching enzyme 1)
- STK24 (serine/threonine kinase 24)
- UGCG (UDP-glucose ceramide glucosyltransferase)
- PELI1 (pellino E3 ubiquitin protein ligase 1)
- KRT17 (keratin 17)
- FN1 (fibronectin 1)
- LAMC2 (laminin subunit gamma 2)
- NDUFV2 (NADH:ubiquinone oxidoreductase core subunit V2)
- KMT2C (lysine methyltransferase 2C)
- VEZT (vezatin, adherens junctions transmembrane protein)
- ZFHX3 (zinc finger homeobox 3)
- SMAD3 (SMAD family member 3)
- MACF1 (microtubule actin crosslinking factor 1)
- KLF6 (KLF transcription factor 6)
- MBOAT2 (membrane bound glycerophospholipid O-acyltransferase 2)
- OGA (O-GlcNAcase)
- FMN1 (formin 1)
- DSPP (dentin sialophosphoprotein)
- IGFBP3 (insulin like growth factor binding protein 3)
- LASP1 (LIM and SH3 protein 1)
- ZNF644 (zinc finger protein 644)
- PARD3 (par-3 family cell polarity regulator)
- BACE2 (beta-secretase 2)
- CSDE1 (cold shock domain containing E1)
- IFIT3 (interferon induced protein with tetratricopeptide repeats 3)
- PSMD14 (proteasome 26S subunit, non-ATPase 14)
- ANKRD12 (ankyrin repeat domain 12)
- CUL4B (cullin 4B)
- STC2 (stanniocalcin 2)
- FLNA (filamin A)
- UBXN4 (UBX domain protein 4)
- ATXN1 (ataxin 1)
- RIOK3 (RIO kinase 3)
- USP34 (ubiquitin specific peptidase 34)
- GCC2 (GRIP and coiled-coil domain containing 2)
- HYCC1 (hyccin PI4KA lipid kinase complex subunit 1)
- NRIP1 (nuclear receptor interacting protein 1)
- PMAIP1 (phorbol-12-myristate-13-acetate-induced protein 1)
- DTNA (dystrobrevin alpha)
- PNISR (PNN interacting serine and arginine rich protein)
- GLIS3 (GLIS family zinc finger 3)
- P4HA1 (prolyl 4-hydroxylase subunit alpha 1)
- PABPC1 (poly(A) binding protein cytoplasmic 1)
- CLTC (clathrin heavy chain)
- HLA-C (major histocompatibility complex, class I, C)
- LYN (LYN proto-oncogene, Src family tyrosine kinase)
- EWSR1 (EWS RNA binding protein 1)
- NFIA (nuclear factor I A)
- EPC1 (enhancer of polycomb 1)
- DOCK4 (dedicator of cytokinesis 4)
- UBAP2L (ubiquitin associated protein 2 like)
- IGF2 (insulin like growth factor 2)
- BTBD9 (BTB domain containing 9)
- SOS1 (SOS Ras/Rac guanine nucleotide exchange factor 1)
- RBM6 (RNA binding motif protein 6)
- NEK7 (NIMA related kinase 7)
- MYH9 (myosin heavy chain 9)
- MDM2 (MDM2 proto-oncogene)
- RBM33 (RNA binding motif protein 33)
- NT5C2 (5'-nucleotidase, cytosolic II)
- PAN3 (poly(A) specific ribonuclease subunit PAN3)
- CARD16 (caspase recruitment domain family member 16)
- PTPN14 (protein tyrosine phosphatase non-receptor type 14)
- PPP1R12B (protein phosphatase 1 regulatory subunit 12B)
- VEGFA (vascular endothelial growth factor A)
- NDRG1 (N-myc downstream regulated 1)
- ACTN4 (actinin alpha 4)
- HOOK2 (hook microtubule tethering protein 2)
- NAP1L1 (nucleosome assembly protein 1 like 1)
- EIF3H (eukaryotic translation initiation factor 3 subunit H)
- IMMP2L (inner mitochondrial membrane peptidase subunit 2)
- LCOR (ligand dependent nuclear receptor corepressor)
- EZR (ezrin)
- ANKRD10 (ankyrin repeat domain 10)
- ADAM10 (ADAM metallopeptidase domain 10)
- GSK3B (glycogen synthase kinase 3 beta)
- RBPJ (recombination signal binding protein for immunoglobulin kappa J region)

Decreased expression (100):
- SPAG9 (sperm associated antigen 9)
- ZC3HAV1 (zinc finger CCCH-type containing, antiviral 1)
- IFIH1 (interferon induced with helicase C domain 1)
- MYO1E (myosin IE)
- FNDC3A (fibronectin type III domain containing 3A)
- ERO1A (endoplasmic reticulum oxidoreductase 1 alpha)
- ACSL3 (acyl-CoA synthetase long chain family member 3)
- HSP90AA1 (heat shock protein 90 alpha family class A member 1)
- STK17A (serine/threonine kinase 17a)
- ARID4B (AT-rich interaction domain 4B)
- RSAD2 (radical S-adenosyl methionine domain containing 2)
- OASL (2'-5'-oligoadenylate synthetase like)
- WSB1 (WD repeat and SOCS box containing 1)
- SLTM (SAFB like transcription modulator)
- SGIP1 (SH3GL interacting endocytic adaptor 1)
- PPFIBP1 (PPFIB scaffold protein 1)
- NR3C1 (nuclear receptor subfamily 3 group C member 1)
- PAPOLA (poly(A) polymerase alpha)
- TANC2 (tetratricopeptide repeat, ankyrin repeat and coiled-coil containing 2)
- GOLGA4 (golgin A4)
- ROBO2 (roundabout guidance receptor 2)
- AKT3 (AKT serine/threonine kinase 3)
- FUBP1 (far upstream element binding protein 1)
- RAD51B (RAD51 paralog B)
- SYT1 (synaptotagmin 1)
- TANC1 (tetratricopeptide repeat, ankyrin repeat and coiled-coil containing 1)
- FAT1 (FAT atypical cadherin 1)
- RIGI (RNA sensor RIG-I)
- XPR1 (xenotropic and polytropic retrovirus receptor 1)
- PCBP3 (poly(rC) binding protein 3)
- SLC38A1 (solute carrier family 38 member 1)
- RBM25 (RNA binding motif protein 25)
- TRIO (trio Rho guanine nucleotide exchange factor)
- SHANK2 (SH3 and multiple ankyrin repeat domains 2)
- GNL2 (G protein nucleolar 2)
- SMYD3 (SET and MYND domain containing 3)
- PTK2 (protein tyrosine kinase 2)
- CHORDC1 (cysteine and histidine rich domain containing 1)
- RFX7 (regulatory factor X7)
- CHST15 (carbohydrate sulfotransferase 15)
- GAPDH (glyceraldehyde-3-phosphate dehydrogenase)
- LRPPRC (leucine rich pentatricopeptide repeat containing)
- AFF1 (ALF transcription elongation factor 1)
- RPL26 (ribosomal protein L26)
- P4HB (prolyl 4-hydroxylase subunit beta)
- THSD4 (thrombospondin type 1 domain containing 4)
- ATP2C1 (ATPase secretory pathway Ca2+ transporting 1)
- PCMT1 (protein-L-isoaspartate (D-aspartate) O-methyltransferase)
- SEMA3C (semaphorin 3C)
- RPS6KA3 (ribosomal protein S6 kinase A3)
- ERN1 (endoplasmic reticulum to nucleus signaling 1)
- SEMA3A (semaphorin 3A)
- MYCBP2 (MYC binding protein 2)
- FAM13A (family with sequence similarity 13 member A)
- DSCAM (DS cell adhesion molecule)
- SLC2A13 (solute carrier family 2 member 13)
- FARP1 (FERM, ARH/RhoGEF and pleckstrin domain protein 1)
- KDM5C (lysine demethylase 5C)
- JAK1 (Janus kinase 1)
- ARHGAP5 (Rho GTPase activating protein 5)
- SLC5A3 (solute carrier family 5 member 3)
- DDX17 (DEAD-box helicase 17)
- NBAS (NBAS subunit of NRZ tethering complex)
- ASPH (aspartate beta-hydroxylase)
- MGAT5 (alpha-1,6-mannosylglycoprotein 6-beta-N-acetylglucosaminyltransferase)
- SMG7 (SMG7 nonsense mediated mRNA decay factor)
- TEAD1 (TEA domain transcription factor 1)
- NF1 (neurofibromin 1)
- LMO7 (LIM domain 7)
- SUB1 (SUB1 regulator of transcription)
- RHOA (ras homolog family member A)
- ZC3H13 (zinc finger CCCH-type containing 13)
- RORA (RAR related orphan receptor A)
- KANSL1 (KAT8 regulatory NSL complex subunit 1)
- DENND4A (DENN domain containing 4A)
- EEF2 (eukaryotic translation elongation factor 2)
- HMBOX1 (homeobox containing 1)
- PTPRD (protein tyrosine phosphatase receptor type D)
- KDM2A (lysine demethylase 2A)
- SOX4 (SRY-box transcription factor 4)
- PDE10A (phosphodiesterase 10A)
- NKD1 (NKD inhibitor of Wnt signaling pathway 1)
- ACVR1 (activin A receptor type 1)
- EGFR (epidermal growth factor receptor)
- CNKSR3 (CNKSR family member 3)
- KMT2E (lysine methyltransferase 2E (inactive))
- QSOX1 (quiescin sulfhydryl oxidase 1)
- MEF2A (myocyte enhancer factor 2A)
- NRG1 (neuregulin 1)
- COPA (coat protein complex I subunit alpha)
- TCF7L2 (transcription factor 7 like 2)
- PHLDA1 (pleckstrin homology like domain family A member 1)
- MAML3 (mastermind like transcriptional coactivator 3)
- WWOX (WW domain containing oxidoreductase)
- LMNA (lamin A/C)
- IFIT1 (interferon induced protein with tetratricopeptide repeats 1)
- FTO (FTO alpha-ketoglutarate dependent dioxygenase)
- BASP1 (brain abundant membrane attached signal protein 1)
- AHR (aryl hydrocarbon receptor)
- ABTB2 (ankyrin repeat and BTB domain containing 2)

Set: Abiraterone acetate_NCI-H2122
Abiraterone acetate perturbation in NCI-H2122 cell line (Tahoe Therapeutics)
